Organism: Homo sapiens
Source: Enrichr library LINCS L1000 Chem Pert
Set type: genes differentially expressed after treatment with a drug or compound
Resource: https://clue.io/

Up-regulated or higher (87):
- IFI6 (interferon alpha inducible protein 6)
- NT5E (5'-nucleotidase ecto)
- KIZ (kizuna centrosomal protein)
- NBPF10 (NBPF member 10)
- CYC1 (cytochrome c1)
- MT1F (metallothionein 1F)
- PRDX4 (peroxiredoxin 4)
- KAZN (kazrin, periplakin interacting protein)
- KCNMA1 (potassium calcium-activated channel subfamily M alpha 1)
- TXNIP (thioredoxin interacting protein)
- VAV3 (vav guanine nucleotide exchange factor 3)
- ST6GALNAC2 (ST6 N-acetylgalactosaminide alpha-2,6-sialyltransferase 2)
- FMOD (fibromodulin)
- PCSK1N (proprotein convertase subtilisin/kexin type 1 inhibitor)
- LY6E (lymphocyte antigen 6 family member E)
- PLLP (plasmolipin)
- ZNF593 (zinc finger protein 593)
- MICALL1 (MICAL like 1)
- MAPK13 (mitogen-activated protein kinase 13)
- FEZ1 (fasciculation and elongation protein zeta 1)
- SSBP2 (single stranded DNA binding protein 2)
- HOMER1 (homer scaffold protein 1)
- APOD (apolipoprotein D)
- ITM2A (integral membrane protein 2A)
- COL14A1 (collagen type XIV alpha 1 chain)
- CREG1 (cellular repressor of E1A stimulated genes 1)
- AIM2 (absent in melanoma 2)
- CPVL (carboxypeptidase vitellogenic like)
- HEXB (hexosaminidase subunit beta)
- ESR1 (estrogen receptor 1)
- OBSL1 (obscurin like cytoskeletal adaptor 1)
- LPAR1 (lysophosphatidic acid receptor 1)
- TMT1A (thiol methyltransferase 1A)
- NMRK1 (nicotinamide riboside kinase 1)
- CTSH (cathepsin H)
- GRINA (glutamate ionotropic receptor NMDA type subunit associated protein 1)
- CFH (complement factor H)
- SELENOP (selenoprotein P)
- EXOSC4 (exosome component 4)
- XIST (X inactive specific transcript)
- GOLGA8A (golgin A8 family member A)
- CYBA (cytochrome b-245 alpha chain)
- POU2AF1 (POU class 2 homeobox associating factor 1)
- ANK2 (ankyrin 2)
- IFI27 (interferon alpha inducible protein 27)
- GZMA (granzyme A)
- CPSF1 (cleavage and polyadenylation specific factor 1)
- CCL5 (C-C motif chemokine ligand 5)
- F2RL1 (F2R like trypsin receptor 1)
- KIF5C (kinesin family member 5C)
- PCK2 (phosphoenolpyruvate carboxykinase 2, mitochondrial)
- CST3 (cystatin C)
- A2M (alpha-2-macroglobulin)
- HOMER3 (homer scaffold protein 3)
- CRABP1 (cellular retinoic acid binding protein 1)
- RBP1 (retinol binding protein 1)
- CHST2 (carbohydrate sulfotransferase 2)
- PRNP (prion protein (Kanno blood group))
- LOC100505650
- ABAT (4-aminobutyrate aminotransferase)
- FLRT3 (fibronectin leucine rich transmembrane protein 3)
- CDC14B (cell division cycle 14B)
- CBS (cystathionine beta-synthase)
- GNLY (granulysin)
- ABCG1 (ATP binding cassette subfamily G member 1)
- RAB29 (RAB29, member RAS oncogene family)
- ADAM28 (ADAM metallopeptidase domain 28)
- MFAP5 (microfibril associated protein 5)
- TFF3 (trefoil factor 3)
- SNHG32 (small nucleolar RNA host gene 32)
- HSP90B1 (heat shock protein 90 beta family member 1)
- NTRK2 (neurotrophic receptor tyrosine kinase 2)
- NRN1 (neuritin 1)
- PLBD1 (phospholipase B domain containing 1)
- HK2 (hexokinase 2)
- CFD (complement factor D)
- GOLGA8B (golgin A8 family member B)
- FNTA (farnesyltransferase, CAAX box, subunit alpha)
- DUSP22 (dual specificity phosphatase 22)
- HSD17B2 (hydroxysteroid 17-beta dehydrogenase 2)
- PTN (pleiotrophin)
- ISG15 (ISG15 ubiquitin like modifier)
- SLC39A4 (solute carrier family 39 member 4)
- BHLHE41 (basic helix-loop-helix family member e41)
- PEG3 (paternally expressed 3)
- DDX17 (DEAD-box helicase 17)
- AIF1 (allograft inflammatory factor 1)

Down-regulated or lower (60):
- ANXA3 (annexin A3)
- ATP1B1 (ATPase Na+/K+ transporting subunit beta 1)
- BTG3 (BTG anti-proliferation factor 3)
- CCN2 (cellular communication network factor 2)
- CD24 (CD24 molecule)
- CD83 (CD83 molecule)
- CEACAM5 (CEA cell adhesion molecule 5)
- CEACAM6 (CEA cell adhesion molecule 6)
- CEMIP2 (cell migration inducing hyaluronidase 2)
- CENPU (centromere protein U)
- CRISP3 (cysteine rich secretory protein 3)
- CSGALNACT1 (chondroitin sulfate N-acetylgalactosaminyltransferase 1)
- CXADR (CXADR cell adhesion molecule)
- CYP51A1 (cytochrome P450 family 51 subfamily A member 1)
- DDX3Y (DEAD-box helicase 3 Y-linked)
- DHCR24 (24-dehydrocholesterol reductase)
- DNAJC9 (DnaJ heat shock protein family (Hsp40) member C9)
- DUSP2 (dual specificity phosphatase 2)
- EBP (EBP cholestenol delta-isomerase)
- EMP2 (epithelial membrane protein 2)
- ERG (ETS transcription factor ERG)
- EZR (ezrin)
- FGB (fibrinogen beta chain)
- FGG (fibrinogen gamma chain)
- FOXM1 (forkhead box M1)
- FXYD5 (FXYD domain containing ion transport regulator 5)
- GINS2 (GINS complex subunit 2)
- GLIPR1 (GLI pathogenesis related 1)
- HMGCS1 (3-hydroxy-3-methylglutaryl-CoA synthase 1)
- HSPA1A (heat shock protein family A (Hsp70) member 1A)
- INHBA (inhibin subunit beta A)
- KDM5D (lysine demethylase 5D)
- KIF20A (kinesin family member 20A)
- KIFBP (kinesin family binding protein)
- LIMCH1 (LIM and calponin homology domains 1)
- LRRC59 (leucine rich repeat containing 59)
- MCM10 (minichromosome maintenance 10 replication initiation factor)
- MLLT11 (MLLT11 transcription factor 7 cofactor)
- MSMB (microseminoprotein beta)
- MSMO1 (methylsterol monooxygenase 1)
- NEDD9 (neural precursor cell expressed, developmentally down-regulated 9)
- NKX3-1 (NK3 homeobox 1)
- NR4A1 (nuclear receptor subfamily 4 group A member 1)
- NUP98 (nucleoporin 98 and 96 precursor)
- PNP (purine nucleoside phosphorylase)
- POLE2 (DNA polymerase epsilon 2, accessory subunit)
- RGS1 (regulator of G protein signaling 1)
- RRM1 (ribonucleotide reductase catalytic subunit M1)
- S100A10 (S100 calcium binding protein A10)
- SERPINB9 (serpin family B member 9)
- SLC16A7 (solute carrier family 16 member 7)
- SMARCA4 (SWI/SNF related BAF chromatin remodeling complex subunit ATPase 4)
- SRD5A1 (steroid 5 alpha-reductase 1)
- TACSTD2 (tumor associated calcium signal transducer 2)
- TATDN2 (TatD DNase domain containing 2)
- THBS1 (thrombospondin 1)
- TMSB15A (thymosin beta 15A)
- TUBB2A (tubulin beta 2A class IIa)
- ZBTB18 (zinc finger and BTB domain containing 18)
- ZWINT (ZW10 interacting kinetochore protein)

Gene list: LJP005 HS578T 24H-vemurafenib-10
